CNN3
Homo sapiens, Harmonizome dataset CM4AI KOLF21J CRISPRi Gene Perturbation Atlas

calponin 3, acidic. This gene encodes a protein with a markedly acidic C terminus; the basic N-terminus is highly homologous to the N-terminus of a related gene, CNN1. Members of the CNN gene family all contain similar tandemly repeated motifs. This encoded protein is associated with the cytoskeleton but is not involved in contraction. [provided by RefSeq, Jul 2008] (NCBI Entrez Gene Database, 1266)

Set type: gene perturbation
Association: gene-gene perturbation associations by differential expression of gene A following perturbation of gene B
Measurement: gene expression by RNA-seq

Increased expression (246):
HHEX, AKR1C2, NDST4, PCDHB1, SOX14, CCNB3, TMEM100, LRG1, ASB12, GABRA6, TAS2R1, GIMAP8, SCGB3A1, CD19, SLC22A10, LTC4S, FABP9, NTRK2, RNF17, UPK3B, IL4I1, ABCC9, LIPN, IGFL3, OR8A1,
GCKR, RAPSN, F7, LGALS2, RNF133, CHRNB3, MPP4, SPAG6, SGCG, CD180, SMCO3, CD33, ISLR2, CD101, PTGS2, B3GNT6, LCN10, RGPD1, CLEC5A, PCGF3, SHD, ADAT3, COL15A1, OR5V1, SPINK14,
CRYGN, TBATA, ASCL2, ISM2, SAXO5, FYB1, GOLGA6L7, C3AR1, LTB4R2, CYP21A2, SRGN, FOXN4, PLCZ1, MIOX, DOK2, FCMR, SMIM38, JAML, SPMIP7, CIMAP1A, TBC1D3I, CIMAP1D, C17orf113, SMIM45, SPAAR,
SMIM43, ACP7, IHO1, CHCT1, MAGIX, HTR3B, MS4A5, BBS5, CCR6, ZBTB16, LGALS7B, CLDN9, CCDC13, MAP1LC3C, CIMIP2B, GGT6, OASL, PCDHA2, FCER2, SIM2, CNTN5, DLK1, GPR83, OOSP1, GTSF1,
C7orf57, S100B, SPDYC, ESR1, SLC45A2, TLR8, LIPK, HHLA2, DRD3, VWA3A, KCNN4, PCDH12, PMP2, KLK11, DAW1, CASS4, CIDEA, RORC, RUFY4, C20orf144, SVOP, TBC1D26, TBX1, LPAR5, UTS2B,
TTC9B, C17orf107, C11orf97, BTNL9, DPRX, MAP3K19, ADGRA1, KLF4, UBQLNL, IL21R, POF1B, WFDC9, COX6A2, IGFBP5, KCNK7, RSPH10B, EBF2, NACA2, KRT3, LIMS3, SUN3, NLRP3, QRFP, TTC36, HIGD2B,
THEM6, MAGEA12, OR5B2, SOSTDC1, DUOXA1, NELL1, ALDH3A1, FOXS1, RIIAD1, AOC1, RAB7B, ANGPTL6, XCR1, GOLGA8J, SDSL, BCAS1, TRPM2, CARD9, ABCA13, SLITRK2, SIGLEC11, HTR1B, POTEI, FCRLB, PRRX1,
B4GALNT1, SLC6A20, ASAH2, NTN5, GPBAR1, APOL3, LAMP5, AQP5, TULP3, TTC12, GPS2, TYW1B, GNMT, CLEC2L, IFIT1, RNF181, CDC34, RAB27B, AMPH, MAMDC2, FBP2, SLA, ACSS1, PNMA6A, CBX2,
ZNF598, DIXDC1, NEURL1B, NUP35, ACTC1, GRHL1, FRAS1, STMN3, RBM19, USP13, MYL12B, SERF2, HS3ST5, KYNU, L3HYPDH, JAKMIP1, POPDC2, CFAP74, UBC, PRKAR1B, GLIS3, FRMPD2, MAPK15, ZBTB2, TPGS2,
NUP42, U2AF1, PROB1, NDUFAF2, NDUFAF8, PGBD5, YLPM1, TP53TG5, PRC1, TOMM5, PRKCH, SMOX, LYSMD2, PRKCD, BIN1, ADO, TIPRL, SHLD1, FYCO1, GMPS, NKD2

Decreased expression (89):
ACP4 ZNF98 TRIM17 GDNF TRIM73 NEURL2 ALDH1A2 APOA1 WNT5A ADAMTSL2 IFITM10 PTPRB C5orf58 NR1I3 KASH5 SPACA9 VEGFD ELAPOR1 CYP2C8 FAM107A ASIC4 LECT2 LINC02560 NPNT IGFBP7
ZPBP ETV3L ITGA10 SLC17A8 AMN GOLGA8M CERS3 LRRC26 ITGAL CLEC4A RIBC1 TMEM130 TRIM65 CSF2RA QPCT MAP3K6 GLYCTK SCN2A APOBEC3G FUNDC2 PDCL SDC3 MCUB RPL3 SLC46A1
SMIM18 PABPC5 RIBC2 SBK2 CDH12 ARHGAP30 SLC49A4 VAPB ZNF665 FNIP2 TMEM131 KLHL24 CNN3 ZNF251 SMAD6 PON2 BST1 ZNF250 ZNF563 DCLK3 TRDN DNAH6 NRIP2 ZNF787 TGFBR3L
PELI1 MTHFSD CNIH2 RGS9 RNF2 MAP3K9 LSM8 METTL5 ZBTB9 ZFAND2B UBE2H CASP3 ALG13 RABEPK
